Organism: Homo sapiens
Source: Harmonizome dataset Tahoe Therapeutics Tahoe 100M Perturbation Atlas
Set type: drug perturbation
Association: gene-drug perturbation associations by differential expression of gene following drug perturbation
Measurement: gene expression by RNA-seq

Increased expression (100):
- FN1 (fibronectin 1)
- COL6A3 (collagen type VI alpha 3 chain)
- VEGFA (vascular endothelial growth factor A)
- MYH9 (myosin heavy chain 9)
- IGFBP3 (insulin like growth factor binding protein 3)
- NDRG1 (N-myc downstream regulated 1)
- EEF2 (eukaryotic translation elongation factor 2)
- PABPC1 (poly(A) binding protein cytoplasmic 1)
- PLEC (plectin)
- CALR (calreticulin)
- TGFBI (transforming growth factor beta induced)
- CXCL8 (C-X-C motif chemokine ligand 8)
- MACF1 (microtubule actin crosslinking factor 1)
- EXT1 (exostosin glycosyltransferase 1)
- P4HB (prolyl 4-hydroxylase subunit beta)
- FLNA (filamin A)
- HSP90B1 (heat shock protein 90 beta family member 1)
- HIVEP2 (HIVEP zinc finger 2)
- SPOCK1 (SPARC (osteonectin), cwcv and kazal like domains proteoglycan 1)
- KCNMA1 (potassium calcium-activated channel subfamily M alpha 1)
- CDH13 (cadherin 13)
- APP (amyloid beta precursor protein)
- CADM1 (cell adhesion molecule 1)
- BHLHE40 (basic helix-loop-helix family member e40)
- ENO1 (enolase 1)
- COL5A1 (collagen type V alpha 1 chain)
- SOD2 (superoxide dismutase 2)
- RACK1 (receptor for activated C kinase 1)
- LPP (LIM domain containing preferred translocation partner in lipoma)
- TRIO (trio Rho guanine nucleotide exchange factor)
- ACTG1 (actin gamma 1)
- STC2 (stanniocalcin 2)
- HDAC9 (histone deacetylase 9)
- HSPA5 (heat shock protein family A (Hsp70) member 5)
- SLC39A14 (solute carrier family 39 member 14)
- SEC61A1 (SEC61 translocon subunit alpha 1)
- JARID2 (jumonji and AT-rich interaction domain containing 2)
- CANX (calnexin)
- HSP90AB1 (heat shock protein 90 alpha family class B member 1)
- B2M (beta-2-microglobulin)
- ANKRD11 (ankyrin repeat domain 11)
- LAMC1 (laminin subunit gamma 1)
- LOC112694756 (uncharaterized LOC112694756)
- ST3GAL1 (ST3 beta-galactoside alpha-2,3-sialyltransferase 1)
- FAT1 (FAT atypical cadherin 1)
- PPP1R15A (protein phosphatase 1 regulatory subunit 15A)
- TNIP1 (TNFAIP3 interacting protein 1)
- HYOU1 (hypoxia up-regulated 1)
- HSPA9 (heat shock protein family A (Hsp70) member 9)
- GBE1 (1,4-alpha-glucan branching enzyme 1)
- NKAIN3 (sodium/potassium transporting ATPase interacting 3)
- HSPA8 (heat shock protein family A (Hsp70) member 8)
- SP100 (SP100 nuclear body protein)
- PDIA3 (protein disulfide isomerase family A member 3)
- PLOD2 (procollagen-lysine,2-oxoglutarate 5-dioxygenase 2)
- HUWE1 (HECT, UBA and WWE domain containing E3 ubiquitin protein ligase 1)
- ANXA2 (annexin A2)
- FNDC3B (fibronectin type III domain containing 3B)
- RPS8 (ribosomal protein S8)
- LDHA (lactate dehydrogenase A)
- ZSWIM6 (zinc finger SWIM-type containing 6)
- EIF4G1 (eukaryotic translation initiation factor 4 gamma 1)
- NFE2L1 (NFE2 like bZIP transcription factor 1)
- PGM3 (phosphoglucomutase 3)
- SPTBN1 (spectrin beta, non-erythrocytic 1)
- HNRNPA1 (heterogeneous nuclear ribonucleoprotein A1)
- ATXN1 (ataxin 1)
- HIPK2 (homeodomain interacting protein kinase 2)
- ICAM1 (intercellular adhesion molecule 1)
- PDIA5 (protein disulfide isomerase family A member 5)
- COPA (coat protein complex I subunit alpha)
- TUBB (tubulin beta class I)
- YBX1 (Y-box binding protein 1)
- CSNK1A1 (casein kinase 1 alpha 1)
- RPL3 (ribosomal protein L3)
- SF3B1 (splicing factor 3b subunit 1)
- PDLIM5 (PDZ and LIM domain 5)
- HDLBP (high density lipoprotein binding protein)
- NFE2L2 (NFE2 like bZIP transcription factor 2)
- BRD2 (bromodomain containing 2)
- DCBLD2 (discoidin, CUB and LCCL domain containing 2)
- EEF1A1 (eukaryotic translation elongation factor 1 alpha 1)
- ZFAND3 (zinc finger AN1-type containing 3)
- ARRDC3 (arrestin domain containing 3)
- EEF1D (eukaryotic translation elongation factor 1 delta)
- YWHAE (tyrosine 3-monooxygenase/tryptophan 5-monooxygenase activation protein epsilon)
- SHB (SH2 domain containing adaptor protein B)
- MED15 (mediator complex subunit 15)
- INHBA (inhibin subunit beta A)
- LRRC59 (leucine rich repeat containing 59)
- PKM (pyruvate kinase M1/2)
- RAB7A (RAB7A, member RAS oncogene family)
- PITPNB (phosphatidylinositol transfer protein beta)
- RPS3 (ribosomal protein S3)
- ACTN1 (actinin alpha 1)
- UBR4 (ubiquitin protein ligase E3 component n-recognin 4)
- CALU (calumenin)
- PRRC2C (proline rich coiled-coil 2C)
- BNIP3L (BCL2 interacting protein 3 like)
- NAV2 (neuron navigator 2)

Decreased expression (100):
COL1A1, COL1A2, VIM, TIMP3, HMGA2, ZBTB20, PSD3, MT2A, TFPI, ATP13A3, PDE10A, ADAMTS6, DPYD, LOX, ERRFI1, ITGA2, KMT2E, ZNF292, STC1, ELL2, MTSS1, TMSB10, LTBP1, ZMYND8, TRPS1,
KLF7, SLC5A3, RTN4, CCDC91, TMEM165, S100A6, TMEM158, MARCKS, SMC4, TIMP1, ANTXR2, ABI3BP, SERPINE1, SEMA5A, SBF2, WWTR1, SGIP1, PPFIBP1, DLG1, GNAS, HP1BP3, PTMA, MT1X, KDM3A, PNISR,
BNC2, RPS2, RNF24, KDM7A, GCC2, PTPN12, ERO1A, PLAUR, USP3, TM4SF1, CENPF, PRR16, LMAN1, ITGB3, ABCA1, PAPPA, FRMD4A, ASPH, TOP2A, RB1CC1, MRPS6, NREP, FBXO32, ECE1, SARAF,
RAI14, BCAS3, OSMR, DOCK5, HMGA1, LCORL, ABLIM3, ADD3, HAS2, SPAG9, RNF168, SQLE, WDPCP, NUCKS1, NPEPPS, CENPE, SLC25A37, LIMS1, WSB1, IER3, PDE4D, CBFA2T2, SEPTIN7, APOLD1, RIN2

Gene set: TAK-733_HS-578T
TAK-733 perturbation in HS-578T cell line (Tahoe Therapeutics)
